# SIN3A KD human GSE35696 sample 826

Organism: Homo sapiens
Source: Enrichr library Gene Perturbations from GEO
Set type: genes differentially expressed after knockdown, knockout, mutation or overexpression of the named gene
Resource: http://www.ncbi.nlm.nih.gov/geo/

Up-regulated or higher (137):
BOLA2, SPATC1L, MTMR12, EBNA1BP2, RUNDC3B, IFT70A, AMIGO2, ISY1, CTSA, AOX1, CTRL, STYX, RNF44, PRADC1, GDAP2, RGS16, ID1, GINM1, MIMS2, SETD3, MYCBP, GCDH, MGAT4A, BBS12, UBE2QL1,
ANKRD12, CFAP263, SMIM10L2B, CALCB, BICD2, COTL1, SDF2L1, POLB, DRAP1, BEX5, GABARAPL1, IGSF11, LACTB, PPP1R16A, EP300-AS1, CYP1A1, ARRDC4, MXD1, TPRG1L, PRKACA, SNTA1, HECTD3, DDIT3, DCTN3, GPR137C,
RRAGC, CFAP36, GPT2, AKTIP, DPCD, TANGO2, PLEKHB2, PRKACB, OSCP1, SIRT4, VASH2, LRRC73, SPATA2L, KIFC2, FAM174A, SELENOS, TMEM38B, CFAP119, RSPH1, TMEM120A, JMJD1C-AS1, TUFT1, PIERCE1, NARS2, NARF,
NEU1, BDKRB2, KIAA0930, DNAI7, FERMT2, RFLNB, VAT1, TMEM191A, LOC100506128, WIPI1, YES1, STK17B, DYNLL2, INAFM1, CDKN3, FZD7, KBTBD8, TPST2, INPP5F, MAK, C7orf57, ASMTL, KIF9, CETN2, NTAQ1,
LOC439911, PLA2G15, IFT22, PEG10, DNAAF4, GNS, PCDHB2, NDEL1, METRNL, PMM1, MIR22HG, OPTN, TMEFF1, HABP4, DNM3, YPEL5, UMAD1, PIP4K2C, ELL3, MIPEP, SLC6A8, HMOX1, EIF5A2, THUMPD1, SLC22A4,
GK, SIRT7, RASA1, TCN1, CYP26A1, MOK, MAP1LC3B, TEX2, ZNF57, ERO1B, GFPT2, SLCO5A1

Down-regulated or lower (463):
ABCA12, ABHD14A, ACOT2, ACOT4, ACP2, ACSS3, ACTR3C, ACY1, ACYP2, ADAMTS1, ADGRD1, ADI1, AGA, AGR2, AGR3, ALDH16A1, ALDH1A3, ALKBH2, AMOT, ANAPC16, ANXA3, APOBEC3B, AQP3, ARHGEF19, ARHGEF6,
ARMCX1, AS3MT, ASB9, ATG10, ATL1, ATP6V0A4, B3GLCT, BABAM2, BACC1, BATF, BBOX1-AS1, BBS2, BCL11A, BCL11B, BCO1, BDH2, BEX1, BICRAL, BLNK, BMP7, BORCS7, BRMS1L, C10orf143, C10orf95-AS1, C12orf56,
C12orf57, C1orf53, C1orf54, C3orf80, C9orf152, C9orf40, CA11, CALHM6, CARD6, CARD8-AS1, CBR3, CCDC8, CDC42EP5, CDCA7L, CELSR3, CFD, CGREF1, CIART, CKLF, CKMT1A, CLIC3, CNFN, CNRIP1, CNTNAP2, COL9A3,
COQ10A, COXFA4L3, CPE, CPLX1, CPNE2, CPPED1, CPVL, CRABP2, CREB3L4, CRISPLD1, CRYBG1, CRYGD, CTSH, CTSO, CUEDC2, CUX2, CYP20A1, CYTOR, CZIB, DBNDD2, DDB2, DENND6A, DHRS2, DHRS4, DKK1,
DMKN, DNAJC22, DNASE1L1, DNER, DOCK8, DOK7, DRC8, DTX3L, EFS, EHHADH, EIF2D, ELAVL2, ENO2, ENOSF1, ENPEP, EOGT, EOMES, EPC1, EPC2, EPHX2, EPHX4, ERCC1, ERFE, FADS1, FAM120C,
FAM169A, FAM216A, FAM217B, FAM226B, FANCL, FAR2, FBP1, FBXW4, FGF7, FGFBP3, FIBCD1, FKBP10, FKTN, FMR1, FOLH1B, FREM2, FRK, FUNDC1, FZD10, FZD2, FZD6, GABBR2, GABRB3, GAL, GALC,
GALNT12, GAMT, GBE1, GBP3, GDAP1, GJB2, GLIDR, GLMN, GLT8D2, GNG11, GNG4, GPM6B, GPNMB, GPRASP2, GRAMD1C, GRAMD4, GSAP, GSTZ1, GTF3C6, H2AC11, H2BC12, H2BC12L, HAUS4, HCFC1R1, HCG11,
HDHD2, HENMT1, HEXIM2, HMCN1, HOTAIR, HOXB2, HOXC4, HOXC6, HOXD10, HSD17B6, HSPA2, HSPBAP1, HTRA1, IFITM1, IFITM2, IFITM3, IGDCC4, IGSF5, IL17D, INA, INAVA, INHBB, IPO9, ISG20, ITPRIPL2,
JPX, KBTBD11, KCNC1, KCNK15, KCNN4, KDELR3, KEAP1, KISS1R, KMO, KPTN, KRT80, LAMB1, LGALS1, LGALS3BP, LHX2, LINC01116, LINGO1, LOC100287411, LOC100288092, LOC100288985, LOC100289026, LOC100505481, LOC100505730, LOC100506098, LOC100506100,
LOC100510485, LOC102606465, LOC158402, LOC728903, LOC729088, LOC730101, LOH12CR2, LOX, LOXL1, LOXL1-AS1, LRFN3, LY6G5C, MAGED2, MANEAL, MANSC1, MAP7D2, MAPK13, MATK, MB, MBNL3, MDP1, MEPCE, METTL25, MID1, MLKL,
MLLT11, MLST8, MPPED2, MPZL2, MRPS7, MSMB, MT-ND6, MUC1, NALF2, NBDY, NBN, NBPF11, NELL2, NETO2, NHEJ1, NLGN1, NME4, NMI, NNT-AS1, NOL3, NPL, NPTX2, NPY1R, NT5DC1, NUDT15,
NUPR1, OAS1, OGDHL, OLFM1, OLFML3, OVOS2P, P3H4, PABPC4L, PAN2, PAPSS2, PARP12, PCBD1, PCDH8, PCDHA1, PCDHB14, PDGFRL, PGBD5, PHEX, PHF19, PHYHD1, PIGB, PIR, PKIG, PKN3, PLAAT1,
PLAC1, PLAC8, PLCB4, PLEKHG4, PLGRKT, PLS1, PNMA8A, POGLUT3, POLE4, PON2, PPM1E, PPP1R14C, PRAME, PREX1, PRIMPOL, PRKAG2-AS1, PROCR, PROK2, PRR15L, PRRT3, PRTFDC1, PSTPIP2, PTPRG-AS1, PXDN, QPCT,
QPRT, RAB26, RAB31, RAB34, RAB39B, RAC3, RASGRP1, RBBP8, RBMS1, RCN1, RDM1, RFXANK, RGS19, RGS22, RHOBTB1, RIPPLY2, RIPPLY3, RNF135, RPP25, RPP25L, RRAS, RTN1, RWDD2B, S100A14, S100A16,
S100A6, SAGE1, SALL2, SCG3, SCIN, SCOC, SDHAF4, SELENBP1, SELENOP, SEMA3G, SERPINF1, SERPINH1, SERTAD4, SGCG, SHISA2, SIDT1, SIGLEC15, SIN3A, SLC10A4, SLC12A2-DT, SLC16A14, SLC16A4, SLC22A15, SLC25A21, SLC26A2,
SLC2A10, SLC35G2, SLC68A1, SLC6A14, SMAGP, SMCO4, SMIM19, SNCA, SNUPN, SNX10, SPANXA1, SPANXA2, SPATA20, SPINK2, SPOCK1, SRD5A3, ST6GALNAC2, STEAP1, STMN3, SUCLG2, SULT2B1, SUMO3, SUSD1, SYNGR3, SYT1,
TARBP1, TBC1D32, TBCK, TFF3, THEM4, THNSL1, THOC6, THYN1, TIGD2, TIMP1, TMC4, TMEM100, TMEM106B, TMEM116, TMEM129, TMEM14A, TMEM150C, TMEM154, TMEM181, TMEM187, TMEM268, TMEM31, TMEM45A, TMEM98, TMSB15A,
TMT1B, TNFSF10, TNNT1, TP53I3, TPTE, TRIM44, TRIM45, TRIM6, TRIP6, TRMT11, TSHZ3, TSPAN6, TTC31, TYMS, UFC1, ULK3, VANGL2, VARS2, VCAN, VGF, WASIR1, WNT5A, XK, ZBED1, ZBED3,
ZBED8, ZBTB8A, ZDBF2, ZFP69B, ZG16B, ZNF114, ZNF185, ZNF423, ZNF521, ZNF532, ZNF618, ZNF750, ZNF783

Study: GSE35696
